Silenced gene: MTRFR
Species: Homo sapiens
Database: CM4AI KOLF21J CRISPRi Gene Perturbation Atlas, Harmonizome

Up-regulated genes (248):
TRIM77, ROPN1, PLA2G5, MAPK11, OR8D4, BRICD5, CXCR4, ZBTB44, NIPAL4, NEURL1B, LCNL1, OR14J1, BTN1A1, RHPN1, PTPN20, PLN, ADAM20, AKIRIN2, OLIG3, GSTA1, ANKS4B, TMEM235, PCDHGA12, SPINT4, FAM151A,
NKPD1, KCNA7, NR4A3, WBP11, ZNF182, TRPV6, FPR2, RICTOR, GP1BB, LRRC56, LPGAT1, IDO2, ADRA1B, CRISPLD1, GC, ACOT1, CFAP299, IRX1, COL6A5, PLA2G12B, TTC36, GPAT2, GSC, TNPO3, TMEM121,
GPA33, OR4M2, SPATS2, MPIG6B, PCDHB1, LYPD5, APOBEC1, C1orf162, TYRP1, SLC6A2, MOB2, C1QTNF9B, DOK7, TRPM8, DNAAF6, SPIC, SIAH3, KRT32, CPSF4L, MGAT4D, LRRC38, SLC60A2, TIMCC, SPDYE8, SFTA2,
RASA1, LEMD1, DENR, FAM229A, RGSL1, RNF215, ZNF740, POMC, IL12A, SRPX2, GPX6, GUCY2D, TMIGD2, NRSN1, NDP, MB, SMIM43, MUC2, CYP4F12, PCDHGC4, CCDC83, CHRND, FGF17, KCNAB1, MYOCOS,
ELAVL4, CIB3, STRN3, DHRSX, VTCN1, CHI3L2, CSTA, ELP2, SECISBP2, OR1L8, NOTCH2NLR, SMIM22, A3GALT2, PLCD4, SLCO2B1, TREX2, CLEC20A, SESTD1, ZFP57, LCN15, STK4, ABCG8, TRIM41, ANKS1B, ARMC6,
LOC122526780, KIF1B, PPEF2, ADAMTSL5, PTGER3, MBD6, COMP, GBA3, SFMBT1, THEMIS, NHLRC1, SMPD1, WDR97, LCN12, ABCA9, SDSL, FUT3, OR2A7, EBI3, NRROS, OR9H1, SAA1, SLC32A1, RIIAD1, HAVCR1,
SRFBP1, NIM1K, PGM5, LURAP1L, PTGFR, CCDC27, CEMP1, CTF1, PFN4, C3orf22, PLA1A, GNRH1, BRD3, DENND1A, MMP20, LRRC10B, ZBTB16, GATA3, FAM240A, MYOM3, ZC3H11B, MMP12, C2orf66, DNAJB13, GLP1R,
DDX53, TBXT, CCDC154, AQP7, ASB12, TMOD2, UPK1A, SIM1, DNPEP, CLCNKA, ANKRD28, KL, CCS, RAD52, ZNFX1, ITGAL, ATOH8, PLA2G4E, LMX1B, ZFYVE26, NLRP3, TRIM17, EBLN1, B4GALNT1, RCAN1,
DOCK11, MT1M, TRIM50, SPACA3, LRRC31, FBXO39, PDCD1, APOL4, PLAG1, TMEM214, SCUBE3, SERINC5, ASIC3, CPLX3, SLC25A46, ERICH6B, CNR2, SLC9A2, TMEM45B, PATE2, CCDC166, CYP2A6, HRH4, ADAM33, PCP2,
ZNF841, TEX13B, LAIR1, VSTM2A, PRP4K, FHL3, TRARG1, GJA5, GRXCR1, RBM24, CMAS, ERICH3, SLC6A8, LRP8, HNF1A, KLK7, SFTPB, ZNF593OS, ATP6V0D2, CLOCK, IRAG2, CRYGN, CTAGE15
